Silenced gene: EIF3C
Species: Homo sapiens
Database: CM4AI KOLF21J CRISPRi Gene Perturbation Atlas, Harmonizome

Up-regulated genes (260):
ACOT1, ACSBG2, ACTR3C, ACY3, ADCY4, ADRA1A, AGTR1, AKAP10, ALX4, APLP2, AQP3, ARMC12, ASAH1, ASAH2, ATP13A5, AURKAIP1, AZU1, B3GNT8, BEST3, BIN2, BTNL9, C10orf105, C10orf95, C16orf54, C1orf146,
C1orf232, C2CD4A, C5orf46, C7orf57, C9orf85, CCDC148, CCDC196, CCR6, CD247, CD96, CDC50A, CDH17, CDH7, CDK20, CDKN1A, CEP70, CES3, CFAP157, CFAP53, CFB, CHCHD10, CIITA, CLDND1, CLEC4D, CMTM2,
CNGB1, COL14A1, COL17A1, COL19A1, CRYGN, CSMD1, CXCL16, CXCR4, CYTL1, DAPL1, DDX17, DMBX1, DNAH2, DNAH8, DPF1, DUOXA1, DYTN, ECD, EFCAB3, EGR3, EPHA10, ETF1, EYS, F13A1, FAM153A,
FAM186A, FAM222A, FAM229A, FCER1G, FCRL5, FES, FGF4, FOXD1, GABARAP, GABRA4, GADL1, GATA6, GBP2, GCKR, GCM2, GFAP, GGACT, GJA3, GJA4, GJC3, GLIPR1, GOLGA6L7, GPR26, GPRC5A, GPRC5D,
GREM2, GRIA2, GUCY2F, H3-7, HAL, HBB, HCLS1, HCRT, HIC1, HID1, HKDC1, HNRNPA2B1, HPX, HRCT1, HTR4, IFIT1B, IL18R1, IL2RB, IL32, IRAG2, ITGB2, ITPKA, KCNA2, KCNH3, KCNIP3,
KCTD19, KLHDC8A, KLHL34, LAG3, LGALS12, LIN9, LKAAEAR1, LMX1B, LRRTM4, MAP4K5, MB, METTL17, MOGAT3, MROH6, MRPL45, MSC, MST1R, MYBPC1, MYOM3, NCMAP, NHLH2, NHLRC4, NICN1, NOS2, NOX1,
NR1I3, NRF1, NUTM2F, NXPE4, OAZ3, OLFML1, OR10G8, OR2AG2, OR2T8, OXER1, OXTR, PASD1, PCDHB4, PCDHGA6, PCSK2, PECAM1, PGRMC1, PKD2L1, PLA2G5, PLCZ1, PLK3, PNLDC1, POMC, PPM1K, PPP4R3A,
PRDM1, PRRX1, PRSS57, PSENEN, PTGDR, PTGER2, PTN, RAB31, RGPD1, RNASEL, RNF113B, RTL5, RUNX3, RUVBL1, RXFP4, SAMD7, SAMSN1, SBSN, SCARA3, SERTAD1, SGPP2, SLC10A4, SLC16A11, SLC16A6, SLC28A3,
SLC30A3, SLC37A2, SLC6A12, SMIM38, SMPD2, SON, SOSTDC1, SPAG6, SPATA12, SPDYE6, SPI1, SPINK2, SPTA1, SSTR1, STAB1, STARD6, STING1, STMND1, STX17, STX19, SYNJ1, TAC1, TARBP1, TBC1D12, TBC1D3B,
TECPR2, TFAP2E, TGM2, TGM4, TIGD2, TLR2, TMEM132D, TMEM215, TMEM54, TP53INP2, TRHR, TRIM31, TRPM5, TTLL9, TYW2, VCX, VSTM2L, WNT11, WNT4, XPNPEP2, YES1, YIPF7, ZAP70, ZFAND5, ZFP36,
ZNF132, ZNF286A, ZNF318, ZNF331, ZNF541, ZNF703, ZNF738, ZNF804B, ZNF98, ZSCAN22
